trichostatin A-3993
Homo sapiens, Harmonizome dataset CMAP Signatures of Differentially Expressed Genes for Small Molecules

Set type: small molecule perturbation
Association: gene-small molecule associations by differential expression of gene following small molecule perturbation
Measurement: gene expression by microarray

Increased expression (100):
DUSP10, PCDH17, MAN1C1, LINC00312, COBL, NEDD4L, IRF6, SYT1, CDC14B, TUBB2B, DNMT3B, BAIAP2, SYT11, SERPINI1, STON1, GSDMB, CPM, BCL6, EGR2, CHCHD7, MMP1, IL18R1, RALGPS2, WHRN, IRS2,
AVPI1, STC1, TNFAIP3, EPPK1, TRIM36, CTH, PDGFRA, MAK, AQP3, GMPR, NPC1, CCN2, DNAJC12, HOXA1, MMP13, TNIK, PTGER4, AGTR1, DENND3, FABP4, NEAT1, PCDH9, ABCG1, BMP2, CA5B,
ITGA7, SORBS1, KIF5C, ELF3, LMCD1, CYP46A1, ABCA1, SYNE3, PDE4DIP, ASAP3, TNS1, ASMTL, ST3GAL5, CREB3L1, KCNJ2, PI4K2A, RGL1, NEDD9, ENPP2, PLPPR4, BMAL1, TRIM9, EXT1, RETREG1, STOM,
CORO1A, ABAT, CD82, RHOB, NMT2, RGS4, CDKN1A, CRISPLD2, PRKAR2B, RAB11FIP1, TESK2, ARG2, RAI2, BAMBI, TUFT1, ABTB2, CITED1, RGS17, EFNB2, EFNA3, TAOK3, MAPRE2, DUSP1, CDC42EP3, RND1

Decreased expression (100):
TLCD3A, KAT6B, SMPDL3A, TUBGCP3, AP4M1, UBTF, SMARCAL1, NSD1, SOX12, CCNJL, PALMD, LPAR1, BCAR3, ZFP30, ARSJ, KBTBD11, SUV39H1, LIF, RNF126P1, STAG1, RCBTB2, HMGA2, CCDC59, TRIM21, URGCP,
ADNP, DEPDC1, INTS14, HSPB8, TMC5, SMAGP, MED18, DHX35, LMNB1, METTL4, ZNF32, FOXA1, ZSCAN31, CTCF, VEGFC, GBX2, BCL7A, TMED1, SETD1B, PLPP3, EEF2KMT, INHBB, NUPR1, ZC3H4, PLAU,
CUL1, FANCC, CAND2, TRABD, FST, PPAN, RBM23, KDM4D, NLRX1, SMG9, KMT5A, HDAC7, SCAF8, FOSL1, CASD1, RPRD2, CBR3, NUP62, GMEB1, BNC2, DEF6, TNFRSF12A, CDC42EP1, SRSF4, DNAJC17,
MEPCE, PAGR1, CABYR, ITPKC, COIL, NDP, RIN2, IFIT2, KEAP1, FZD8, AP5S1, SERPINH1, GABPA, TACO1, CDK5RAP2, FJX1, HAS2, TSKU, TARBP2, CCDC51, CTPS1, PTPN9, TTC4, SMYD5, PAN2
